Gene list: BRD-K99818283_PIK-90_MCF7_24.0_h_10.0_um
Species: Homo sapiens
Database: Harmonizome dataset LINCS L1000 CMAP Signatures of Differentially Expressed Genes for Small Molecules
Set type: small molecule perturbation
Association: gene-small molecule associations by differential expression of gene following small molecule perturbation
Measurement: gene expression by L1000 assay

Increased expression (79):
TXNIP WDR45 BTG2 CTDSP2 SEMA5A RTN2 GALC P3H2 ST6GALNAC2 H2BC5 H2AC6 NOP53 CD44 FGFR2 SCUBE2 DUSP5 FOXO4 AREG SLC12A2 ATP9A FXYD3 LRP10 TACSTD2 LITAF ITGB5
BNIP3L PDCD4 MYLIP HBP1 TFPI2 SCGB1D2 NT5E ELAPOR1 CD55 SCGB2A1 KCNJ15 DEPTOR SH3YL1 MMP7 VIM BCL6 HSD17B11 RNF103 CRIM1 DNAJC12 ERBB4 IFITM1 ANXA4 CCNG2 INSR
CAV1 NR4A2 DKK3 NEDD9 AMOTL2 RPL22 ZFP36L2 1060P11.3 H2BC21 CD24 TRAPPC6A H1-2 GRN ARMCX1 PNRC1 ESR1 PABPC4 BTG1 SMAD3 SPOCK1 EFNA1 STON1 ERBB3 GSN ELF3
IL1R1 ACKR3 FHL2 ETS2

Decreased expression (42):
CCDC86 HMGCS1 PLK1 ENO2 CKS2 AGT MAGEA6 AURKA G0S2 GPC3 KIF14 CXCL13 LRP8 ANP32E AKR1B10 CMC2 SEC23A ITGAE PFN2 GAS2L1 DBF4 DDX39A CCNA2 RDH11 PBK
COMMD8 BAG2 NAA15 PHGDH IER3 UBE2S YKT6 MAGEA3 CDKN3 NCAPG CALM1 SPTSSA PSMD14 DCLK1 LMO4 CENPN BIRC5
